Organism: Mus musculus (genes given as human orthologs)
Source: ChEA3 benchmark signatures
Content: genes that go down after a single transcription factor is knocked out, knocked down or overexpressed (GEO study)

Genes (278):
ABCF1, ACTA2, ACTB, ACTG1, ACTG2, ACTR3, ADH5, ADRM1, ALDH7A1, ANKRD10, AP2M1, APEX1, APOE, ARF1, ARL2BP, ARPC3, ATOX1, ATP5F1E, ATP5MK, BANF1, BAX, BDNF, BEX4, BSG, BZW2,
CAPN2, CAPZB, CCN2, CCT3, CD24, CDC20, CDC37, CDC42, CDC42SE2, CDCA4, CDK4, CDKN1C, CDT1, CFL1, CHCHD10, CHRAC1, CKS1B, CLNS1A, CNBP, CNN2, COG6, COX7B, COX7C, CPNE3, CSNK1G2,
CSRP2, CTPS1, CTSD, DCAF13, DCTN3, DCTPP1, DDAH2, DDB1, DDX21, DDX3Y, DMTN, DNAJC8, DPY30, DSCAML1, DSTN, DTYMK, DYNLL1, EED, EEF1A1, EEF2, EHMT2, EIF3K, EMC8, EMD, ESD,
EXOSC7, F11R, FGF4, FKBP4, FLNB, GAR1, GBX2, GLDC, GLRX3, GNAS, GNG10, GPX4, GRK6, GSN, GSTA4, GSTT2, GTF2F2, H19, H2AC6, HAT1, HINT1, HK1, HMGA2, HMGB2, HMGN1,
HNRNPL, HNRNPM, HOXD9, ID1, ID3, IER2, IFITM2, IPO5, ITGB1, ITM2B, KLF5, KRT18, KRT8, LAPTM4B, LARS1, LEFTY1, LGALS1, LLGL2, LSM4, LSM7, LTBP4, LUC7L3, MAF1, MAFK, MARCKSL1,
MBD3, MCM5, MEST, MRPL40, MRPS18B, MRPS24, MSH2, MT1A, MYADM, MYL12A, MYL12B, NDUFA11, NDUFA7, NDUFB2, NDUFV2, NEDD8, NHP2, NME3, NOP10, NR0B1, NT5DC2, NUCLEOLIN, NUP54, NUTF2, PABPN1,
PAWR, PCBP1, PDHA1, PEG3, PFDN6, PFKL, PFN1, PGLS, PHC1, PHGDH, PHLDB2, PIM1, PIM3, PIP5K1C, PKM, PLP2, PMM1, PMP22, PNP, POLR1H, POMP, POU5F1, PPP2R5C, PRDX4, PRDX6,
PRKCSH, PRMT1, PSAT1, PSMA2, PSMA4, PSMA5, PSMB1, PSMB3, PSMB7, PSMD7, PSMD8, QDPR, RABAC1, RACK1, RALY, RBM3, RBPMS, RCN2, RENBP, RNASEH2C, RNF10, RNPS1, RPL10A, RPL13, RPL13A,
RPL19, RPL28, RPL36, RPL37, RPL37A, RPL5, RPS10, RPS12, RPS2, RPS23, RPS25, RPS26, RPS28, RPS6, S100A10, S100A11, S100A13, SARS1, SAT1, SBDS, SEC13, SEC14L1, SENP3, SERPINH1, SET,
SF3B5, SF3B6, SGIP1, SINHCAF, SIVA1, SLC25A4, SNRNP25, SNRPD2, SNRPG, SNU13, SOD1, SOX11, SRM, SRSF2, SSTR3, SSU72, STIP1, STMN1, SUGT1, SUMO3, SWI5, SYCE2, SYNGR1, TCF15, TKT,
TMEM160, TMSB10, TMSB4X, TPI1, TPM4, TPT1, TRH, TRIM28, TSC22D1, TSEN34, TSPAN4, TUBA1A, U2AF1, UBB, UBE2R2, UBE2S, UBR7, UHRF1, UQCR10, UQCRQ, USE1, VARS1, VPS28, VPS29, WDR1,
WLS, XPO7, YBX1

Experiment: SRF KO MOUSE GSE1948 CREEDSID GENE 1185 DOWN
